Gene list: LJP007 HA1E 24H-CGP-60474-0.37
Species: Homo sapiens
Database: Enrichr library LINCS L1000 Chem Pert
Set type: genes differentially expressed after treatment with a drug or compound
Resource: https://clue.io/

Up-regulated or higher (127):
- AAMDC (adipogenesis associated Mth938 domain containing)
- ABCA1 (ATP binding cassette subfamily A member 1)
- ADD3 (adducin 3)
- ADGRF5 (adhesion G protein-coupled receptor F5)
- ADH1B (alcohol dehydrogenase 1B (class I), beta polypeptide)
- ALCAM (activated leukocyte cell adhesion molecule)
- ALDH5A1 (aldehyde dehydrogenase 5 family member A1)
- ANKRD36B (ankyrin repeat domain 36B)
- ANOS1 (anosmin 1)
- AP1S1 (adaptor related protein complex 1 subunit sigma 1)
- APLP2 (amyloid beta precursor like protein 2)
- AREG (amphiregulin)
- ATP2B1 (ATPase plasma membrane Ca2+ transporting 1)
- BACE2 (beta-secretase 2)
- BCAP31 (B cell receptor associated protein 31)
- BCL11A (BCL11 transcription factor A)
- CCND1 (cyclin D1)
- CD47 (CD47 molecule)
- CFD (complement factor D)
- CHI3L1 (chitinase 3 like 1)
- COL4A5 (collagen type IV alpha 5 chain)
- COL6A3 (collagen type VI alpha 3 chain)
- COLEC12 (collectin subfamily member 12)
- CPD (carboxypeptidase D)
- CREG1 (cellular repressor of E1A stimulated genes 1)
- CSTA (cystatin A)
- CTSD (cathepsin D)
- CTSZ (cathepsin Z)
- CXADR (CXADR cell adhesion molecule)
- CXCR4 (C-X-C motif chemokine receptor 4)
- CYLD (CYLD lysine 63 deubiquitinase)
- CYP4B1 (cytochrome P450 family 4 subfamily B member 1)
- DMTF1 (cyclin D binding myb like transcription factor 1)
- DNPH1 (2'-deoxynucleoside 5'-phosphate N-hydrolase 1)
- E2F2 (E2F transcription factor 2)
- EGFL6 (EGF like domain multiple 6)
- EGR1 (early growth response 1)
- ENPEP (glutamyl aminopeptidase)
- ENPP2 (ectonucleotide pyrophosphatase/phosphodiesterase 2)
- EPCAM (epithelial cell adhesion molecule)
- FAM3C (FAM3 metabolism regulating signaling molecule C)
- FGFR3 (fibroblast growth factor receptor 3)
- FMO2 (flavin containing dimethylaniline monoxygenase 2)
- FOLR1 (folate receptor alpha)
- FOSB (FosB proto-oncogene, AP-1 transcription factor subunit)
- GAB2 (GRB2 associated binding protein 2)
- GPM6A (glycoprotein M6A)
- GUCY1A1 (guanylate cyclase 1 soluble subunit alpha 1)
- GUK1 (guanylate kinase 1)
- GUSBP3 (GUSB pseudogene 3)
- H1-2 (H1.2 linker histone, cluster member)
- H2BC12 (H2B clustered histone 12)
- H2BC5 (H2B clustered histone 5)
- H4C8 (H4 clustered histone 8)
- HACD2 (3-hydroxyacyl-CoA dehydratase 2)
- HGF (hepatocyte growth factor)
- HIP1 (huntingtin interacting protein 1)
- HSPD1 (heat shock protein family D (Hsp60) member 1)
- IDS (iduronate 2-sulfatase)
- IFITM1 (interferon induced transmembrane protein 1)
- IFT57 (intraflagellar transport 57)
- ISYNA1 (inositol-3-phosphate synthase 1)
- KCNJ2 (potassium inwardly rectifying channel subfamily J member 2)
- KRT13 (keratin 13)
- KRT19 (keratin 19)
- LAMA3 (laminin subunit alpha 3)
- LAMP3 (lysosome associated membrane protein 3)
- LDOC1 (LDOC1 regulator of NFKB signaling)
- LEF1 (lymphoid enhancer binding factor 1)
- LGALS3BP (galectin 3 binding protein)
- LOC100170939
- LOC100272216
- LTBP1 (latent transforming growth factor beta binding protein 1)
- MAN2A1 (mannosidase alpha class 2A member 1)
- MAOA (monoamine oxidase A)
- MAP7 (microtubule associated protein 7)
- MBOAT7 (membrane bound acylglycerophosphatidylinositol O-acyltransferase MBOAT7)
- MDM2 (MDM2 proto-oncogene)
- MEIS1 (Meis homeobox 1)
- METRN (meteorin, glial cell differentiation regulator)
- MMP9 (matrix metallopeptidase 9)
- MX1 (MX dynamin like GTPase 1)
- NEBL (nebulette)
- NR1H2 (nuclear receptor subfamily 1 group H member 2)
- NR4A1 (nuclear receptor subfamily 4 group A member 1)
- NR4A2 (nuclear receptor subfamily 4 group A member 2)
- NTS (neurotensin)
- ORAI2 (ORAI calcium release-activated calcium modulator 2)
- P4HA1 (prolyl 4-hydroxylase subunit alpha 1)
- PDLIM3 (PDZ and LIM domain 3)
- PERP (p53 apoptosis effector related to PMP22)
- PLAT (plasminogen activator, tissue type)
- PRODH (proline dehydrogenase 1)
- PRR7 (proline rich 7, synaptic)
- PTPRC (protein tyrosine phosphatase receptor type C)
- RAI2 (retinoic acid induced 2)
- RASGRP1 (RAS guanyl releasing protein 1)
- RCN2 (reticulocalbin 2)
- REL (REL proto-oncogene, NF-kB subunit)
- RHOBTB3 (Rho related BTB domain containing 3)
- RSAD2 (radical S-adenosyl methionine domain containing 2)
- RUBCNL (rubicon like autophagy enhancer)
- SCARB2 (scavenger receptor class B member 2)
- SCG2 (secretogranin II)
- SEL1L3 (SEL1L family member 3)
- SELENBP1 (selenium binding protein 1)
- SELENOP (selenoprotein P)
- SERPING1 (serpin family G member 1)
- SFTPC (surfactant protein C)
- SLC34A2 (solute carrier family 34 member 2)
- SLC5A6 (solute carrier family 5 member 6)
- SMA4
- ST6GALNAC5 (ST6 N-acetylgalactosaminide alpha-2,6-sialyltransferase 5)
- STC1 (stanniocalcin 1)
- TFPI (tissue factor pathway inhibitor)
- TMEM158 (transmembrane protein 158)
- TMEM164 (transmembrane protein 164)
- TMEM47 (transmembrane protein 47)
- TMEM50B (transmembrane protein 50B)
- TMEM87A (transmembrane protein 87A)
- TPD52 (tumor protein D52)
- TTC3 (tetratricopeptide repeat domain 3)
- TUSC3 (tumor suppressor candidate 3)
- TYROBP (transmembrane immune signaling adaptor TYROBP)
- XAF1 (XIAP associated factor 1)
- ZBTB35 (zinc finger and BTB domain containing 35)
- ZNF331 (zinc finger protein 331)

Down-regulated or lower (100):
IL1R2, XBP1, FOSL1, IDH3B, NOP56, ABL1, AOC1, HMGCS1, TMX4, RAE1, PCNA, GINS1, HMOX1, HOXB7, COMP, TUBB4B, SPINK1, HOXA10, S100P, PHF20, TXLNA, KRT6B, KLK6, CHIC2, CLTA,
UBE2I, ATP1B1, PSMG1, PACSIN3, DNAJB1, CD24, GABRP, CDC25B, PNP, CENPU, PLK1, MYBPC1, UBE2C, CEACAM5, HSPA8, TUBB2A, KLK5, KLK11, TIMM9, USP1, NXN, PROM1, CCNA2, BIN1, SLC16A3,
IQGAP2, ALDH1A1, EEF1D, BTG1, FGB, RNPS1, VDAC1, MARCKS, FHL2, RNF138, BASP1, HOXC10, NSFL1C, MELK, AK4, GPATCH8, MUC5B, TGFBR2, TMEM97, NRN1, IGF1R, NUP62, SPOCK1, TUBB3, PANK2,
COL4A2, TM9SF3, MRPS2, IDI1, CCNB2, LTF, TCN1, SERPINB2, TFAP2C, KRT14, UPP1, TYMS, PAX8, TSPYL5, UCHL1, IRS2, PLPP3, S100A6, NFIB, CDC20, S100A7, RIOK3, TUBA4A, NFKBIA, POU2AF1
